Terbutaline-130 mg/kg in Corn Oil-Rat-Heart-1d
Rattus norvegicus, Enrichr library DrugMatrix

Set type: genes differentially expressed in rat or human cells and tissues after a compound
Resource: https://ntp.niehs.nih.gov/drugmatrix/

Up-regulated or higher (301):
Tnip1 Clic5 Hspb7 Rpl6 Tceal9 Tmed10 Acta1 Araf Sulf2 Mmrn2 Lcn2 Ppa1 Hmgn3 Rab11fip5 Slc25a3 Cd63 Adam15 Tmem43 Tnc Ilk Mgat4b Cotl1 Psme1 Tmcc2 Atp6ap2
Serpinh1 Kdelr2 Pnp Rab11a Thbs4 Bsg Ccl2 Rtn4 Gpx3 Pdlim5 Tagln Slc16a1 Rpl32 P4hb Hspb6 Arhgap21 Cfl1 Serpina3n Spcs3 Dus1l Fam98a Tle5 C1qa Niban2 Calm3
Serpina3c Rps11 Hspb8 Alox15 Rpl12 Rps3a Itm2c Rcn3 Cggbp1 Pdia3 Atp5mc2 Metrnl Rbis Rtn1 Canx Stt3b Fhl1 S100a4 Cnp Jup Dsp Cuta Cryab Tagln2 Acta2
Vim Sorbs2 Cpd Itpa Eif4e2 Plec Snrpel1 Use1 Anp32e Nedd8 Jam2 Nedd4 Lsp1 Bag3 LOC100125365 Osbpl9 Myh11 Gpnmb Sae1 Srm Capg P4ha2 Sult1e1 Hp Lmod2
Lrp1 Hmgn1 Akr1a1 Lyz2 Serping1 Lyve1 Rack1 Vamp5 Rps17 Mfap5 Pcolce Dcakd Anapc2 Slpi Cops4 Kmt2b Etf1 Psma5 Csrp1 Pgam1 Bzw1 Dynll1 Rpsa Sparcl1 Ccn5
Gpat4 Tpm2 Tnfrsf12a Diaph1 Postn Htra1 Plod2 Cavin1 Lmcd1 Serp1 C1qb Rps6 Sparc Eif2s1 Tmed7 Prdx2 Ran Sdcbp Ostf1 Apoc1 Slain2 Irak1 Aoc3 Anxa1 Cbx6
Col4a1 C1qbp Ramp2 Rps10 Pmp22 Gars1 Fstl1 Tubb4b Git2 RGD1561181 Eef1g Rpl29 Hip1 Glmp Uso1 Npm1 Tprg1l Rps19 Tuba1b Eln Myh9 Guk1 Zfp36l2 Pdia4 Xpo7
Rpl23 Ubqln1 Gda Apoe Dek Tln1 Txnip Map2k1 Ltbp4 Klhl41 Ptgis Rps8 Itga7 Rpl10 Txn1 Copz1 Ldha Tpt1 Lgals3 Ccng1 Gyg1 C1qc Pkp2 Fads3 Xirp1
Laptm4b Rpl10a Pccb Rps20 Eif2s2 Tmed9 Mbd3 Pdlim3 Rpl39 Tmed2 Phlda3 Atp1b1 Cox6a2 Kcnk3 Casq1 Nploc4 Ldhal1 Pttg1ip Clu Msrb1 Eef1b2 Vdac2 Rab6a Sln G0s2
Ccdc80 Rhoc Bhlhe41 Rps15 Psmc1 Rexo2 Nsa2 Anxa5 Eif4a1 Cd14 Tgm2 Lamtor1 Emc10 Dcn Hnrnpa1 Dstn Hk1 Col18a1 Grn Ssr2 Tubb5 Cdh13 Nlgn2 Parm1 Alas2
Cavin3 Lcp1 Ola1 Cope Tyrobp Isca1 Ndrg4 Tsc22d1 Clic4 Fcgrt Tfam Csrp3 Fbln2 Samm50 Lhfpl6 Dnajc3 Tgfb3 Tmem50a Loxl1 Gask1b Alb Nsun2 Arap1 Prph Hspa5
Fth1 Dab2ip Ppp1cc Psmb3 Chchd3 Septin2 Actl6a Rhoa Copa Tcp1 Herpud1 Calm2 Fabp1 Ap2m1 Vwf Spp1 Ppp1cb Psme4 Pdlim1 Mustn1 Dennd5a Bri3 Fbn1 Flna Sptbn1
Itgb1

Down-regulated or lower (299):
Col4a5, Hsbp1, Tsc22d4, Pacc1, Obscn, Mrpl11, Dusp2, Actn2, Palm2akap2, Sod1, Arl8b, Acadvl, Rrp7a, Tcf4, LOC100910973, Glod5, Vps51, Tacr1, Cops9, Baat, Alas1, Lage3, Larp4b, Coq10a, Ppp2ca,
Ca14, Bzw2, Tmem38a, Selenof, Swi5, Ndufs7, Ndufv2, Uqcc2, Slco2b1, Ndufs6, Sdhb, C1h19orf81, Mrps7, Dyrk2, Marchf6, Man1c1, Ndufa10l1, Bckdhb, Ndufb5, Popdc2, Sdhd, Coq3, Mxd4, Fuom, Mrps9,
Rtl8a, Hcfc1r1, Micos10, Mrpl41, Zeb1, Pecr, Csde1, Mrps5, Pabir1, Mdh2, Gpc1, Dhrs11, Churc1, Pxmp2, Gtf2h5, Sar1b, Tnfsf12, Cidea, Rcan2, Ndufaf3, Tmem65, Ndufa5, Mtx2, Suclg1, Tspan3,
Sub1, Raly, Rab3a, Nudt4, Kgd4, Kiaa1191, Nptxr, Tmem204, Apln, Hddc3, Vdac3, Faap24, Fundc1, Macrod1, Myl3, Ndufb8, Pdk1, Dhrs7c, Tmem126a, Mfn2, Egln1, Qki, Trim63, Timm10, Mgat3,
Tcp11l2, Ltap1, C20h6orf136, Ddi2, Mcee, Pcbp1, Rbm39, Ckm, Acot13, Ybx3, Spink8, Tomm22, Sike1, Acss2, Psenen, Sert1, Pole4, Hand1, Luc7l2, Psmd6, Efnb3, Ankrd13c, Pklr, Ivd, Cox18,
Ptpn11, Psma4, Rab11b, Acsl1, Park7, Mrps24, Perp, Ddit4l, Maf1, Fblim1, Pcmtd2, Atp5f1a, Hhatl, Ndufb7, Cd74, Snrnp27, Tnni3, Capn15, Plpp3, Atp5mc3, Immt, Irf7, Spop, Ibsp, Ldhb,
Pde4dip, Atp5f1d, Auh, Mavs, Bola3, Tpm1, Pln, Mrpl4, Aldh6a1, Ndufb11, Ankrd10, Son, Nit2, Htra3, Mrpl42, Nrep, Acat1, Nnt, Ugp2, Hmga2, Ndufa3, Nme2, Sirt5, Tsen34, Cmbl,
Smad5, Tmem11, Acadl, Hrg, Selenow, Dnaja2, Etfb, Vegfb, Sorbs1, Atp5f1c, Slc25a4, Kcna2, Ctnnal1, Lias, Adprhl1, Btbd1, Cox14, Timm21, Trappc13, Cox8b, Pts, LOC690109, Nexn, Penk, Sod2,
Uqcrh, Chpt1, Sypl1, Ptgr2, Inpp5a, Psmd2, Gclm, Zfp36l1, Dusp7, Atp5po, Mpc1, Rbm18, Banf1, Ddc, Higd2a, Mrps23, Bola1, Mrpl3, Ddx6, Tnni3k, Pnpla2, Adora3, Ephx2, Decr1, Mrpl16,
Inhbe, Coa5, Mccc1, Fhl2, Slc4a1ap, Ubl3, Tbca, Hadhb, Slc35f5, Igfbp5, Snrpb, Selenop, Mdh1, Doc2g, Depp1, Tcea3, Atp5mc1, Hnrnpk, Lamtor2, Cpt2, Ube2b, Nap1l4, Mrps28, Mrps30, Acaa2,
Hibadh, Txlnb, Sh3bgr, Fam162a, Timm23, Myadm, Folr1, Gpcpd1, Vegfa, Akt2, Mrps35, Cavin2, Hadh, Hrc, Cxxc5, Akr1b1, Atp5mf, Agl, Plaat3, Ccdc141, Mmp2, LOC685548, Rhot1, Stard7, Hprt1,
Tmem256, Zfand6, Ppif, Cox7b, Ndufs2, Anapc5, Ankmy2, Gypc, RT1-Da, Mybpc3, Pnrc1, Cpt1b, Klf9, Hspe1, Cycs, Cd1d1, Uqcrc2, Cisd1, Cav1, Agrn, Cs, Psma6, Tmem14c, Prr14
